Organism: Homo sapiens
Source: Enrichr library LINCS L1000 Chem Pert
Set type: genes differentially expressed after treatment with a drug or compound
Resource: https://clue.io/

Up-regulated or higher (63):
ABCA1, ADAMTS2, ALDOB, AMT, AMZ2, ANKRD12, AP3S2, APBB2, APC2, AURKA, B3GALT1, BNC2, C2, CACFD1, CASKIN2, CCDC22, CD81, CD84, CDHR1, CEP97, CIB2, CLN3, CYP2A7, DCUN1D4, DMAC2L,
DTNB, EP300, EPS8, ERGIC3, ERLIN1, GJB5, GRM1, GUCY1B1, HLA-DRA, HSPH1, IGHM, ITGB3, KAT7, KHDRBS3, LGMN, LHX1, LOXL1, LYRM1, MELK, MVB12B, NCK2, NPBWR2, NR0B1, NR0B2, NR2F6,
PMP22, PMPCA, PNLIPRP2, POLD4, PRKAR1B, PRY, PTK2B, RARB, SH3BP5, SMC3, ST3GAL6, SYNGR3, UBE3C

Down-regulated or lower (54):
- AMDHD2 (amidohydrolase domain containing 2)
- ANAPC5 (anaphase promoting complex subunit 5)
- AOX1 (aldehyde oxidase 1)
- BCL6 (BCL6 transcription repressor)
- BEX4 (brain expressed X-linked 4)
- C1D (C1D nuclear receptor corepressor)
- CACNG5 (calcium voltage-gated channel auxiliary subunit gamma 5)
- CCDC30 (coiled-coil domain containing 30)
- CCNC (cyclin C)
- CCR1 (C-C motif chemokine receptor 1)
- CFAP68 (cilia and flagella associated protein 68)
- CLCNKB (chloride voltage-gated channel Kb)
- CLN3 (CLN3 lysosomal/endosomal transmembrane protein, battenin)
- COL4A3 (collagen type IV alpha 3 chain)
- CTSE (cathepsin E)
- CUL4B (cullin 4B)
- DKFZP434A062 (uncharacterized LOC26102)
- DTX2 (deltex E3 ubiquitin ligase 2)
- EHBP1 (EH domain binding protein 1)
- ERVMER34-1 (endogenous retrovirus group MER34 member 1, envelope)
- EYA2 (EYA transcriptional coactivator and phosphatase 2)
- FBXO7 (F-box protein 7)
- FEZ2 (fasciculation and elongation protein zeta 2)
- FZD1 (frizzled class receptor 1)
- HDGFL3 (HDGF like 3)
- HUNK (hormonally up-regulated Neu-associated kinase)
- HUS1 (HUS1 checkpoint clamp component)
- IGFBP1 (insulin like growth factor binding protein 1)
- IGFBP2 (insulin like growth factor binding protein 2)
- IGHM (immunoglobulin heavy constant mu)
- ITGB4 (integrin subunit beta 4)
- KCNK5 (potassium two pore domain channel subfamily K member 5)
- KDR (kinase insert domain receptor)
- KLK13 (kallikrein related peptidase 13)
- LSM14A (LSM14A mRNA processing body assembly factor)
- MARS1 (methionyl-tRNA synthetase 1)
- MFNG (MFNG O-fucosylpeptide 3-beta-N-acetylglucosaminyltransferase)
- MSX1 (msh homeobox 1)
- NPAS2 (neuronal PAS domain protein 2)
- NTRK2 (neurotrophic receptor tyrosine kinase 2)
- PLK1 (polo like kinase 1)
- PPP1R7 (protein phosphatase 1 regulatory subunit 7)
- PPP2R5A (protein phosphatase 2 regulatory subunit B'alpha)
- PWP1 (PWP1 homolog, endonuclein)
- RFX1 (regulatory factor X1)
- SLC29A1 (solute carrier family 29 member 1 (Augustine blood group))
- SLC30A10 (solute carrier family 30 member 10)
- TAF4 (TATA-box binding protein associated factor 4)
- TAF6 (TATA-box binding protein associated factor 6)
- TAFAZZIN (tafazzin, phospholipid-lysophospholipid transacylase)
- TMEM230 (transmembrane protein 230)
- TP53BP1 (tumor protein p53 binding protein 1)
- ZNF821 (zinc finger protein 821)
- ZNF83 (zinc finger protein 83)

Set: CPC002 HCC515 6H-guggulsterone-10.0
